lincFOXF1 experiment 5 (part 1 of 2)
Homo sapiens, LncRNA2Target, expression changes after lncRNA knockdown or overexpression

Genes that go up (1834):
A1BG, A2M, ABAT, ABCA1, ABCA2, ABCA6, ABCA7, ABCA8, ABCC1, ABCD4, ABHD14B, ABHD17C, ABHD8, ABI2, ACAP3, ACKR2, ACKR3, ACOT8, ACRBP, ACSBG2, ACTA2, ACTMAP, ACVR1, ACVR2A, ADA2,
ADAM17, ADAM23, ADAMTS10, ADAMTS2, ADAMTS5, ADAMTS9, ADAP1, ADD1, ADGRA2, ADGRG1, ADGRL2, ADH1A, ADHFE1, ADM2, ADSS1, AFAP1, AFF3, AGBL3, AGBL5, AGGF1, AGPAT1, AGT, AHCY, AHRR, AK1,
AK3, AK4, AKR1C4, AKR7A3, ALDH1A1, ALDH1A3, ALDH2, ALDH4A1, ALDH6A1, ALDOC, ALG14, ALKBH5, ALKBH7, ALPK2, AMN1, AMOT, AMOTL2, AMZ2P1, ANAPC11, ANGPT1, ANGPTL2, ANKRD33B, ANKS1A, ANP32A, ANXA4,
AP2A1, AP5S1, APC2, APLP1, AQP3, ARAF, ARAP1, ARB2A, ARF5, ARHGAP17, ARHGAP35, ARHGAP36, ARHGAP42, ARHGAP6, ARHGEF17, ARHGEF37, ARID1B, ARID5B, ARL3, ARL6IP1, ARL6IP4, ARLNC1, ARRB1, ARRDC3, ARSA,
ARSD, ARSJ, ASB12, ASB16-AS1, ASB3, ASB7, ASMTL, ATAD1, ATAT1, ATF1, ATF3, ATG4C, ATN1, ATOH8, ATP23, ATP5F1D, ATP5MC2, ATP5MJ, ATP6AP1L, ATP6V1G2, ATP8A1, ATP8B2, ATRAID, ATRN, ATXN1L,
ATXN7L3, AVPR1B, B3GALNT2, B3GALT2, B4GALT5, B4GAT1, BAALC-AS2, BACE2, BAG6, BAMBI, BATF3, BAX, BAZ2A, BBLN, BBS1, BBS9, BCAM, BCKDHB, BCL6, BCL9, BDH2, BDNF, BKGD, BLTP3A, BMERB1,
BMP1, BMP4, BMP5, BNIP3L, BOC, BPNT2, BRD10, BRD3, BRD8, BTF3L4, BTG2, BTG3, C11orf58, C11orf96, C12orf57, C14orf132, C17orf100, C17orf58, C19orf81, C1D, C1orf122, C1orf162, C1orf198, C1orf226, C1orf54,
C1orf94, C2orf68, C4BPB, C8orf58, C8orf82, C9orf50, C9orf78, C9orf85, CAAP1, CACNA1A, CACNB2, CACNB3, CACNG5, CACNG7, CADM1, CALCB, CALHM5, CAMTA1, CARD10, CARD16, CARHSP1, CARINH, CARM1, CASKIN1, CASP12,
CASP7, CASTOR3P, CAT, CBLB, CBLN3, CBR4, CBS, CBY1, CCDC102A, CCDC102B, CCDC186, CCDC197, CCDC59, CCDC80, CCDC85B, CCL26, CCN4, CCNB1IP1, CCNG1, CCNG2, CCNI, CCNY, CD1B, CD200, CDC14B,
CDC23, CDC42BPB, CDC42EP3, CDC42EP5, CDH11, CDK19, CDK2AP1, CDKN1B, CDKN1C, CDR2L, CDS2, CEBPA-DT, CEBPD, CELA3B, CELSR3, CEMIP, CEP131, CEP44, CEP85L, CERCAM, CES3, CETN3, CFAP206, CFAP410, CFAP68,
CFAP99, CGRRF1, CHASERR, CHD3, CHID1, CHP1, CHPF, CHPF2, CHRD, CHRM2, CHRNB1, CHST14, CHST2, CHST5, CHSY1, CHSY3, CHURC1, CISH, CKAP4, CLEC11A, CLEC14A, CLEC3B, CLEC4GP1, CLN8, CLNK,
CLNS1A, CLRN3, CLSTN1, CMBL, CMTM2, CMTM3, CMTM6, CNEP1R1, CNN2, CNOT12, CNOT2, CNPY3, CNPY4, CNR2, COA5, COG2, COL11A1, COL14A1, COL18A1, COL1A1, COL1A2, COL21A1, COL24A1, COL3A1, COL4A1,
COL4A2, COL4A5, COL4A6, COL5A1, COL5A2, COL5A3, COL6A3, COLEC11, COMMD3, COMMD6, COPG1, COPS9, COPZ2, COQ8A, COX18, COX19, COX5B, COX6C, COX7C, COXFA4, CPE, CPSF3, CPSF4, CPT1C, CPZ,
CREB3L4, CREBBP, CRELD1, CRHR2, CRISPLD2, CRLF1, CROCCP2, CRYBG3, CSDE1, CSF1, CSGALNACT1, CSNK1E, CSNK1G2, CSNK2A2, CSPP1, CSRP2, CST3, CSTPP1, CTBP1, CTBP2, CTIF, CTNNB1, CTR9, CTSA, CTSC,
CTSD, CTSO, CUEDC1, CUX1, CWC27, CXCL1, CXXC5, CYB5D2, CYBA, CYFIP2, CYP2E1, CZIB, DACH1, DACH2, DACT1, DANCR, DBN1, DCAF16, DCAF8, DCAKD, DCHS1, DCN, DCP1B, DCTN3, DCUN1D2,
DCXR, DDAH2, DDB2, DDIT4, DDR1, DDT, DDX17, DECR1, DENND2B, DEPP1, DEPTOR, DEXI, DGCR8, DGKD, DGKZ, DHFR2, DHRS3, DICER1-AS1, DIO2, DIPK1A, DLG5, DLX1, DLX2, DMPK, DMWD,
DNAAF2, DNAH5, DNAJB5, DNAJC12, DNAJC18, DNAJC25, DNAJC3-DT, DNAJC4, DNAL4, DNASE1, DNER, DNMT3A, DOCK6, DOK6, DOK7, DPCD, DPP7, DPY19L3, DRAM1, DSC1, DSCR4, DSE, DTHD1, DUS1L, DUT,
DVL3, DYNC2I1, DYNC2I2, DYRK1B, DYRK2, DZIP3, E2F3, ECH1, EDEM2, EDIL3, EDNRA, EEF1A1, EEF1A2, EEF2, EFCAB11, EFCAB12, EFEMP1, EFEMP2, EFNA4, EFNB1, EHBP1, EHD3, EIF2D, EIF3H, EIF3L,
EIF4A2, ELF2, ELF4, ELL3, ELN, ELOVL2, EMD, ENAH, ENGASE, ENOX1, EP300, EPB41L4A-AS1, EPC2, EPHA4, EPHA5, EPHA5-AS1, EPN1, EPN2-AS1, EPS8L1, ERBIN, ERGIC3, ERP29, ETAA1, ETFB, ETV6,
EVI5, EVL, EXOC3L2, EXT2, EYA2, F2R, FAAP20, FABP4, FAM117B, FAM13C, FAM162A, FAM171A1, FAM171A2, FAM174B, FAM20C, FAM220A, FAM222A, FAM234A, FAM43A, FAM89A, FAM89B, FAM8A1, FAM95A, FANK1, FARP1,
FASTK, FAT4, FAXDC2, FBH1, FBLL1, FBLN1, FBLN2, FBN1, FBN2, FBXL12, FBXO2, FBXO32, FBXO34, FCN1, FDXACB1, FDXR, FEM1A, FERMT2, FGD5-AS1, FGF7, FGFR1, FGGY, FGL2, FHL1, FHL2,
FKBP11, FKBP14, FKBP7, FKBP8, FKRP, FLRT3, FMO5, FMOD, FNDC3B, FOXF1, FOXK1, FRA10AC1, FSAF1, FSCN1, FST, FSTL1, FTO, FXR1, FYCO1, FZD4, FZD7, GAA, GAB1, GABARAP, GABARAPL1,
GAL3ST4, GALC, GALNS, GALNT1, GALNT11, GALNT15, GALNT2, GANAB, GARRE1, GAS7, GATA6, GATA6-AS1, GBF1, GBP2, GCA, GCAT, GDE1, GDF11, GDNF, GFPT2, GGPS1, GHDC, GHR, GID8, GIP,
GLB1, GLG1, GLIPR2, GLIS2, GLIS3, GLRX5, GLT8D1, GLT8D2, GNA12, GNA15, GNAS, GNB2, GNPAT, GNPTG, GOLGA2, GOLGA5, GOLGA8A, GOLM2, GORASP1, GPC1, GPC6, GPR153, GPR155, GPR171, GPR32,
GPR37, GPR88, GPRASP1, GPRC5B, GPSM1, GPX4, GPX7, GPX8, GRAMD1A, GRAMD4, GRHL3, GRIK1-AS2, GRK3, GRK5, GRM6, GRTP1, GSTA4, GSTM3, GSTP1, GSTT1, GTF2IRD1, GTF3C2, GUCA1B, GUCD1, GULP1,
GUSB, GXYLT2, H2AZ2, H3-3B, H4C3, HAL, HAPLN3, HAUS4, HBD, HBP1, HCG9, HDDC2, HDIP1, HDLBP, HEATR6, HECA, HEG1, HEIH, HES1, HEXD, HEXIM2, HEY1, HHEX, HIBCH, HIC1,
HIGD2A, HIKESHI, HILPDA, HMCN1, HMG20B, HMGB2, HMGN5, HNRNPA0, HNRNPLL, HNRNPUL2, HOPX, HOXB13, HOXB4, HS1BP3, HSD11B1, HSD11B1L, HSD17B11, HSDL2, HSPA1A, HSPA1B, HSPA2, HSPB6, HSPG2, HTRA1, HUNK,
HYAL2, HYKK, ICE1, ID2, IDH2, IDUA, IER5L, IFNAR1, IFNGR1, IFT20, IFT52, IFT80, IFT81, IFTAP, IGDCC4, IGF1R, IGF2BP2, IGFBP2, IGFBP3, IGFBP4, IGFBP5, IGFBP6, IGFBP7, IGKV1D-8, IGLV2-14,
IKBIP, IL11RA, IL13RA1, IL15, IL17RA, IL17RC, IL18BP, IL1B, IMPDH2, INAFM1, INAFM2, ING1, ING4, INTS1, INTS10, IRF1, IRF2BP1, IRF2BP2, IRF2BPL, IRS1, ISCU, ISL2, ISOC1, ISOC2, ISYNA1,
ITGA8, ITGAE, ITGAV, ITGB3BP, ITIH3, ITM2B, ITM2C, IVNS1ABP, JADE3, JAG1, JAM2, JARID2, JMJD8, JMY, JOSD2, JPT1, JTB, JUND, JUP, KANK2, KANSL1, KANSL1-AS1, KAT6B, KATNIP, KAZN,
KBTBD6, KBTBD7, KCMF1, KCNA5, KCND1, KCNE1, KCNE4, KCNK1, KCNK6, KCNMB4, KCNN3, KCTD21, KDELR1, KDM3A, KDM4B, KDM5B, KDM5C, KHDC4, KIAA1191, KIAA1586, KIAA2013, KIRREL1, KIRREL3, KLC4, KLF9,
KLHDC2, KLHDC7B, KLHL24, KLHL26, KMT2E, KRABD1, KRT4, KRT6C, KRTAP7-1, L3MBTL3, LACTB2, LAMA2, LAMA5, LAMB1, LAMC1, LAMP1, LAMP2, LAPTM4A, LARGE1, LATS2, LBH, LCAT, LCN2, LDB1, LDB2,
LDHD, LDOC1, LEMD3, LENG9, LETMD1, LHFPL3-AS2, LHFPL6, LHPP, LIAT1, LINC00324, LINC00474, LINC00545, LINC00838, LINC00847, LINC00899, LINC00933, LINC00960, LINC01208, LINC02875, LLGL1, LMAN2L, LMCD1, LMNTD1, LMO7DN, LMOD1,
LNP1, LNX1, LOC100128164, LOC100128288, LOC100129034, LOC100129620, LOC100505501, LOC100505549, LOC100506548, LOC100506790, LOC100507283, LOC100653021, LOC100996457, LOC100996592, LOC100996671, LOC150051, LOC254896, LOC283070, LOC284933, LOC403323, LOC643072, LOC728392, LOC728743, LOC729683, LOC730101,
LOC90246, LONP1, LOXL3, LPAR2, LRCH2, LRFN1, LRP1, LRP4, LRP6, LRPAP1, LRRC20, LRRC32, LRRC47, LRRC61, LRRN3, LSM14A, LSM6, LSM8, LTBP2, LTBP3, LTBP4, LUC7L3, LUM, LY6G6E, LYPD5,
LYPD6, LYPD6B, LYSMD1, LZTS2, MAGED1, MAGED2, MAGEH1, MAJIN, MALAT1, MAML1, MAML3, MAN1B1-DT, MAN1C1, MAN2B1, MAN2B2, MANF, MAP1LC3A, MAP2, MAP2K5, MAP3K1, MAP3K3, MAP4, MAP4K5, MAPK10, MAPK7,
MARCKS, MARCKSL1, MARK4, MARVELD1, MATN2, MATN3, MAU2, MBD3, MBD5, MBD6, MBTD1, MCC, MDK, MDM2, MECOM, MEDAG, MEIOC, MEIS1, MEST, METTL22, MEX3A, MEX3B, MEX3D, MFAP1, MFAP2,
MFAP4, MFGE8, MFSD6, MGARP, MGAT4B, MGAT5, MGC12916, MGMT, MGP, MGRN1, MIB2, MICOS10, MICU3, MIDEAS, MIF-AS1, MINK1, MINPP1, MKNK2, MLEC, MLF1, MLLT1, MLLT3, MLXIP, MMD, MMEL1,
MMP19, MMUT, MNT, MOGAT2, MORN4, MPHOSPH10, MPLKIP, MPPE1, MPV17L, MRC2, MRI1, MRPL10, MRPL21, MRPL23, MSL1, MTA1, MTA2, MTA3, MTCL1, MTHFD1L, MTIF2, MTMR6, MTR, MTUS1, MXD4,
MXI1, MXRA7, MYO1A, MYO1F, MYOCD, MYOT, MYRFL, MZF1-AS1, NAAA, NACC2, NADK2, NAGPA, NALCN, NALF1, NAP1L1, NARF, NARS2, NAT14, NBAS, NCAPD2, NCK2, NCKAP5, NCKAP5L, NCOA7, NCR3,
NDRG4, NDUFA11, NDUFA3, NDUFA5, NDUFB11, NDUFB5, NECTIN3, NELFA, NENF, NEURL2, NEUROG1, NFE2L2, NFIX, NHSL1, NIBAN3, NICOL1, NID1, NIM1K, NISCH, NKIRAS2, NNAT, NOA1, NOL4L, NOL8, NOP53,
NOVA1, NPEPPS, NPHP4, NPR3, NR1D2, NR2F1, NR4A2, NSD1, NSL1, NSMF, NSUN6, NT5DC2, NTN4, NUAK2, NUBP2, NUCB1, NUDT1, NUDT2, NUP214, NUP43, NXN, NYNRIN, OCEL1, ODF4, OLFML2A,
OLFML3, OLR1, ONECUT3, ORAI2, ORAI3, OS9, OSBPL2, OSBPL5, OSBPL9, OSR1, OTUD6B, P2RY6, P3H1, P3H3, P3H4, P4HA3, PABPC3, PABPC5, PACS2, PACSIN3, PAK4, PANK1, PAPPA, PAPSS1, PAPSS2,
PAQR7, PARD6G, PARP6, PARVA, PATZ1, PAX8-AS1, PBXIP1, PC, PCAT6, PCBP4, PCCA, PCDH10, PCDH18, PCDHAC1, PCDHB10, PCDHB14, PCDHB15, PCDHB16, PCDHB6, PCDHB7, PCGF2, PCMTD1, PCMTD2, PCOLCE, PCOLCE2,
PCSK5, PCTP, PCYOX1, PDCD1, PDCD4, PDGFD, PDGFRA, PDGFRB, PDIA3, PDIA4, PDIA5, PDILT, PDK2, PDK4, PDLIM2, PDS5B, PDXP, PDZRN3, PEAK1, PEDS1, PER1, PER2, PET100, PEX11G, PFKFB3,
PGAP3, PGBD4, PGLS, PGM1, PGRMC2, PGS1, PHC2, PHETA2, PHF1, PHF10, PHF14, PHF21A, PHLDB2, PHPT1, PHYHD1, PID1, PIDD1, PIGC, PIGQ, PIGS, PIGT, PIGV, PIK3C2B, PIK3R2, PITPNM1,
PITPNM2, PKD1L1-AS1, PLA2G12A, PLAC8, PLAC9, PLAG1, PLAGL1, PLCD1, PLD3, PLEK, PLEKHA2, PLEKHA6, PLEKHB1, PLOD1, PLPPR2, PLPPR3, PLPPR4, PLXDC2, PLXNB1, PLXNB2, PLXND1, PNKD, PNPLA6, PNRC1, PODN,
POFUT4, POGZ, POLD3, POLR1D, POLR2H, POMGNT2, POU6F2, PPDPF, PPFIBP2, PPIC, PPIL3, PPM1B, PPM1D, PPM1M, PPP1R36, PPP1R3C, PPP2R5C, PPP5D1P, PPP6C, PPP6R2, PRDM2, PRDX5, PRICKLE2, PRKAR1B, PRKAR2B,
PRKD1, PROCR, PROK1, PRPS2, PRR16, PRR7, PRR7-AS1, PRRC2B, PRRG1, PRRX2, PRSS23, PRSS35, PRTFDC1, PRUNE1, PSAT1, PSD3, PSKH1, PSMD7, PSMG3-AS1, PSORS1C3, PSPH, PTDSS1, PTGER2, PTGER4, PTGIS,
PTGS1, PTK7, PTMS, PTN, PTOV1, PTPRJ, PTPRM, PTPRN, PTPRS, PTTG1IP, PTX3, PUM1, PXMP2, PXMP4, PXYLP1, PYCR1, PYGL, PYROXD2, QARS, R3HCC1, R3HDM4, RAB11B, RAB12, RAB15, RAB20,
RAB26, RAB34, RAB40A, RAB40B, RAB9B, RABL6, RAD1, RAI1, RAP2A, RAPGEF5, RARB, RARG, RARRES1, RARRES2, RASL11B, RASL12, RASSF2, RBBP4, RBFOX1, RBFOX2, RBM12, RBM17, RBM8A, RBMS3, RBPMS,
RBPMS2, RCAN2, RCC1, RCN2, RDH10, RDH12, RECK, RETREG2, RETREG3, REV3L, RFNG, RFPL2, RFTN1, RFTN2, RFX7, RGCC, RGL1, RGS10, RGS2, RHD, RHOJ, RHOQ, RIN3, RIT1, RLF,
RNASE2, RNASE2CP, RNASE4, RNASEH2B, RNASEL, RNF130, RNF141, RNF145, RNF150, RNF20, RNF26, RNF39, ROBO1, ROBO2, RPAIN, RPAP1, RPIA, RPL10L, RPL13, RPL15, RPL22, RPL23, RPL27A, RPL28, RPL31,
RPL38, RPL4, RPL5, RPLP2, RPN2, RPPH1, RPRD1B, RPS27L, RPS6KA2, RPS6KB1, RTEL1, RTL8A, RTL8C, RTN2, RUNDC1, RUSC1, RWDD1, RXRB, S100A4, S100A7A, S1PR2, S1PR3, SALL1, SAMD11, SAMD5,
SAP30L, SAR1A, SARAF, SATB1, SBK1, SBNO2, SCGB3A2, SCN2A, SCP2, SCUBE3, SDC2, SDC3, SDC4, SDHD, SDR9C7, SEC24D, SEC31A, SELENOF, SELENOM, SEMA3D, SEMA3F, SEMA4B, SEMA4C, SEMA4D, SEPTIN7,
SEPTIN9, SERPINA1, SERPINB6, SERPINE2, SERTAD3, SERTAD4, SESN1, SESN2, SETDB1, SEZ6L2, SF3B6, SGK1, SGMS1, SGPL1, SGSM2, SH3BGRL, SH3BGRL2, SH3GL1, SH3RF3, SH3YL1, SHANK2, SHANK3, SHD, SHF, SHISA3,
SHISA4, SHMT2, SHROOM2, SIAH1, SIDT2, SIGLEC5, SIN3A, SIRT3, SIVA1, SIX4, SKI, SLC12A8, SLC16A1, SLC16A14, SLC19A1, SLC1A1, SLC22A17, SLC22A2, SLC22A8, SLC25A29, SLC25A36, SLC27A1, SLC2A12, SLC2A4RG, SLC30A7,
SLC35A1, SLC35A2, SLC35B1, SLC35B2, SLC35D4, SLC38A10, SLC38A4, SLC40A1, SLC43A2, SLC44A2, SLC4A1, SLC67A1, SLC6A15, SLC6A18, SLC6A6, SLITRK6, SMAD3, SMAD6, SMAD9, SMAP1, SMARCA1, SMARCA5, SMARCC1, SMARCC2, SMARCD3,
SMARCE1, SMCO4, SMDT1, SMG5, SMG6, SMIM1, SMPD1, SNAI1, SNAI2, SNAP25, SNF8, SNHG11, SNHG16, SNHG19, SNHG29, SNHG32, SNHG7, SNHG9, SNRK, SNRNP40, SNX18, SNX5, SOBP, SOCS5, SOD3,
SOX12, SOX4, SOX6, SOX9-AS1, SP2, SP4, SPAG16, SPATA13, SPATA7, SPATS2, SPCS2, SPEN-AS1, SPESP1, SPHAR, SPHK2, SPMAP2, SPMIP4, SPOCK1, SPPL3, SPSB3, SPTLC1, SPX, SRA1, SRD5A1, SREBF1,
SRF, SRI, SRPX, SRRM2, SSH3, SSR2, SSR4, SSX2IP, ST13, ST6GAL1, ST8SIA1, STAT3, STIM1, STK16, STK38L, STMP1, STON1, STRAP, STRN3, SUDS3, SULF1, SULF2, SUMF1, SUMF2, SUPT5H,
SURF1, SUSD2, SUSD6, SVBP, SWI5, SYCE2, SYN3, SYNE2, SYNPO, SYS1, SYT15, SYT17, SYTL5, TAB1, TADA3, TAF10, TAF3, TAF5, TAF6, TANC1, TARBP2, TBC1D2B, TBC1D8B, TBC1D9B, TBCCD1,
TBL1X, TBX3, TBX5, TBXAS1, TBXT, TCEA2, TCEA3, TCF4, TCF7L1, TCF7L2, TCN2, TCTN1, TCTN2, TDO2, TEAD2, TECPR2, TERF2IP, TES, TET2, TET3, TEX46, TEX48, TFAM, TFAP2A, TFDP2,
TGFB2, TGFBI, TGFBR1, TGIF2, TGM6, TGOLN2, THAP11, THAP9-AS1, THBS2, THNSL2, THOC2, THOC5, THOC6, THRA, TIA1, TIMP2, TIMP3, TIMP4, TJP1, TLCD2, TLE1, TLN2, TM2D3, TMC4, TMC6,
TMCC1, TMEM123, TMEM128, TMEM134, TMEM143, TMEM145, TMEM161A, TMEM216, TMEM225B, TMEM237, TMEM258, TMEM263, TMEM42, TMEM47, TMEM51, TMEM52B, TMEM59L, TMEM80, TMEM8B, TMEM91, TMEM94, TMEM98, TMPRSS13, TMSB15B, TMT1A,
TMUB2, TNFRSF21, TNFRSF8, TNFSF14, TNIP2, TNNI2, TNS3, TOB1, TOP1, TOPBP1, TOR2A, TP53, TP53INP1, TP53TG1, TPRXL, TPT1, TRABD2A, TRAF4, TRAFD1, TRAM1, TRAM1L1, TRAPPC1, TRAPPC2, TRAPPC5, TRAPPC6A,
TRAPPC9, TRAV16, TREM1, TRIAP1, TRIB2, TRIM22, TRIM4, TRIM5, TRIM52-AS1, TRIM8, TRIO, TRMT61B, TSC2, TSGA13, TSHZ1, TSHZ3, TSNAXIP1, TSPAN11, TSPAN12, TSPAN6, TSSK3, TTC14, TTC19, TTC21A, TTC3,
TTC38, TTI1, TTYH3, TUB, TUBB2B, TUFM, TULP4, TUSC1, TUSC3, TWIST1, TWSG1, TXNDC16, TYRO3, UBA52, UBD, UBE2E2, UBE2H, UBE2I, UBE2Q2, UBE2R2, UBE3D, UBFD1, UBTF, UBXN1, UBXN6,
UCN, UNC5B, UQCRQ, UROS, USE1, USF2, USP21, USP3, USP40, USP42, USP44, USP46, USP48, USP6NL, UTP14C, UXS1, UXT, VAMP4, VANGL2, VASN, VAT1L, VCAM1, VCAN, VEGFA, VEZF1,
VGLL3, VGLL4, VLDLR, VNN2, VPS37D, VPS51, VPS9D1, VTI1B, WASF1, WDFY1, WDFY4, WDR25, WDR36, WDR45B, WDR82, WDR83OS, WFS1, WNT2, WNT5A, WNT7A, WNT8A, WTIP, WWC3, WWTR1, XIST,
XPC, XPR1, XXYLT1, YEATS2, YIPF4, YPEL2, YPEL3, YY1, ZBED8L, ZBTB4, ZBTB46, ZC3H4, ZC3H7B, ZCCHC18, ZCCHC24, ZDHHC20, ZDHHC4, ZFAND3, ZFAND5, ZFAS1, ZFHX4-AS1, ZFP1, ZFP2, ZFP36L2, ZFP62,
ZFPM2, ZFR, ZKSCAN4, ZKSCAN7, ZMAT3, ZNF117, ZNF124, ZNF133, ZNF184, ZNF235, ZNF250, ZNF251, ZNF260, ZNF268, ZNF277, ZNF292, ZNF296, ZNF358, ZNF362, ZNF395, ZNF414, ZNF436, ZNF436-AS1, ZNF469, ZNF488,
ZNF490, ZNF512B, ZNF521, ZNF559, ZNF563, ZNF580, ZNF581, ZNF585B, ZNF592, ZNF608, ZNF618, ZNF627, ZNF652, ZNF667, ZNF670, ZNF677, ZNF680, ZNF711, ZNF74, ZNF771, ZNF785, ZNF804A, ZNF821, ZNF830, ZNF865,
ZNF875, ZNF883, ZNF92, ZNRF1, ZSCAN18, ZSCAN2, ZSCAN31, ZSWIM1, ZSWIM7

Genes that go down (2097):
AATF, ABCA3, ABCC3, ABCE1, ABCF3, ABCG2, ABHD10, ABHD11, ABHD12, ABHD2, ABHD3, ABHD5, ABHD6, ABLIM3, ABR, ABRACL, ABRAXAS1, ABTB2, ACAA1, ACAD9, ACADSB, ACAT2, ACER3, ACLY, ACOT4,
ACOT7, ACP1, ACSL1, ACSL5, ACTB, ACTN1, ACTR1A, ACTR2, ACTR3, ACTR8, ACTRT3, ADAM10, ADAMTS19, ADAP2, ADAR, ADCK2, ADGRE5, ADIPOR2, ADISSP, ADK, ADO, ADORA2B, ADRB2, ADTRP, AGO2,
AGTRAP, AHNAK2, AIFM1, AIFM2, AIMP1, AIMP2, AK5, AKAP8L, AKIRIN1, AKNAD1, AKR1B1, ALAS1, ALDH1B1, ALDH9A1, ALG3, ALS2, AMD1, AMMECR1, AMMECR1L, AMPD3, ANAPC13, ANAPC7, ANKFY1, ANKIB1, ANKLE2,
ANKRD13C, ANKRD27, ANKRD28, ANKRD29, ANKRD33, ANKRD34A, ANKRD39, ANLN, ANO10, ANP32E, ANPEP, ANTXR1, ANXA10, ANXA2, ANXA2P2, ANXA3, ANXA7, AOX1, AP1AR, AP1M1, AP1S3, AP2M1, AP3B1, AP3M2, AP5M1,
APBA1, APBB2, APOBEC3C, APOBEC3F, APOLD1, APP, APTX, ARCN1, AREL1, ARFGAP2, ARFGAP3, ARFRP1, ARHGAP12, ARHGAP22, ARHGAP25, ARHGAP29, ARHGDIB, ARHGEF2, ARK2N, ARL16, ARL2BP, ARL6IP5, ARL8B, ARMCX5, ARPC1A
